Perturbed factor: HNRNPU (DataSet_03_374)
Organism: Homo sapiens
Source: KnockTF
Method: differential expression after knockdown or knockout of a transcription factor or cofactor; direction is not given

Most changed genes, in the source's order (499):
APOL4 NUPR1 PRKACB LY96 PTP4A3 COL13A1 TAF7L ENKUR REPS2 GDF9 ACTA1 RAET1G POM121L1P FAM131C PCDHA4 PTN DYSF WNT5B NBPF7P MIR1914 COLQ CCL3 SLC2A12 FNBP1 DENND2C
EIF4EBP3 RPS6KA2 MIR939 STON1-GTF2A1L CPNE5 ZNF471 SERPINA1 CHRNE TBC1D3P2 ZNF876P ZSCAN18 PDE2A CRB1 TERB1 LMCD1 PAPPA2 FOXD4L6 UBA7 KRT79 NXNL2 GOLGA2P2Y SNORD50A MIR3162 MIR941-1 CERKL
LOC401242 MIR1281 SUSD4 SLC16A4 BCO2 PRSS36 EPPK1 FAAH2 ART5 DKK3 INHBE SGK2 PREX1 OLAH TENT5C ETV7 HKDC1 AOC2 IL11RA TMEM71 NLGN3 RIN2 MIR659 LINC02875 CDH15
CNTD1 MIR941-3 NTN4 SLC6A9 XKR9 YPEL1 CD72 DNAI4 IGFN1 ARHGAP24 NRTN LOC401127 LOC149134 SSPN SNORA56 CYP26A1 GALR2 TOP1P2 LINC01590 EBF4 PPARGC1A MT1F ATP8A1 MIRLET7G NFATC4
CNN1 C1QTNF2 MIR630 CYP2J2 MIR3939 LOC100131347 ANKRD53 SNCAIP FAM27B SNORA57 SCNN1D DQX1 SNORD92 BCAT1 MIR3176 GNAT2 SSC4D ALDH1L2 ZNF781 RFPL3S H4C1 DNM1P41 CTSO NEURL1B MLXIPL
CSKMT DIRAS3 JAKMIP3 FBXW10 LOC100272217 DAB2 PCDHA1 GBP1 UNC5A CCDC3 RDH16 RPL19P12 FAM27C LOC401052 MT1JP LOC728989 CYP4F29P AQP3 NR5A2 CCDC102B SYTL2 CALCRL CCDC144A SLC10A5 CFAP251
EMILIN1 ASNS MYH15 SNORD37 BAGE2 CNKSR1 SYCP2 FGF1 IL1R1 SCARF2 TRANK1 ZNF93 FAM180B IZUMO4 FSTL1 LOC643201 TTC9B ETV2 FAM66C LOC100289473 SNAI3 SPMIP6 GAB3 TMEM171 LOC400752
ZMYND10 MIR196A1 SCARNA1 KCND1 GLT8D2 SNORD111B TNFRSF11A GOLGA2P3Y CDYL2 MMP3 MSLNL MYRIP PATL2 TEKT4 KMO FXYD7 FRMPD1 MIR16-1 RNF138P1 GPR20 SNORD81 TNNC2 BLID RBMS1 LCN10
CD79A LOC641746 LRRC17 SNORA25 EBI3 ALDH1A3 SNORA74B TNFRSF9 COL17A1 LOC283693 PDGFRA B3GNT4 FHDC1 NCKAP1L SCARNA21 ABLIM3 TCEAL6 FPGT-TNNI3K RAPGEF4 SAMD13 GPSM3 ATXN1 PKIB LOC729176 ANKRD29
FST OR2AG2 TRIM22 CLEC3B CTSS LOC441204 LINC01121 TPTE2P1 POU5F1B KRT34 PTGER4 GRID2IP NTF4 RNU11 SLC38A4 HSD17B13 PLIN4 TYRO3P CAMK2B RET TNFRSF4 GRAMD1B MIR421 GCKR H3C1
C1S N4BP2L1 LGALS3BP SNORD34 ATP5F1EP2 SNORA80A LRRC4B SNORA13 EMP1 HCLS1 ALOXE3 F2R RHBDL3 SERPINB9 HSFX1 STARD5 NOTCH3 FLJ37035 IFIT1 FERMT3 PDK4 MAN1A1 TRPV2 CCDC92 CYP1A1
SUN3 NIPAL2 MYOM1 C3AR1 LMO2 FAM120C IDO1 NUAK2 FAM90A25P GPR137C ADAM21P1 LOC284009 CAV1 GBP2 PRR4 PBX1 F2RL1 DNAH1 GADD45B KIF12 LOC441454 ARID5B BATF2 PCNA-AS1 GOLGA6C
LOC339524 KCNE1 LOC388906 LRGUK C1QTNF12 DDX11L9 TRIM46 SNORA36A INHBC SNORD111 SNORA5B GGTLC2 TMED10P1 SNORA41 FES FAM182B FBXL9P THBS1 AOC3 HNRNPU SRPRA ABO LOC646903 HLA-DMA MIR148A
RASGRP3 INPP5D SNORA8 MYOM2 AMIGO2 ZNF488 ABCA10 ELAPOR1 NT5E ZNF833P KLF7 SCN2A ARX TNFRSF13C CCDC39 DMBT1 CCL3L3 FILIP1 TBC1D2 PRSS23 TIMP2 RDH5 TNS2 CYP2S1 APOL6
RCN3 FLJ30679 RPS15AP10 CHAC1 CD82 MIR4453HG DYNLT2 GAS1 C9orf43 ZP3 GRM8 CALD1 CACNA2D2 AGPAT4 DMBX1 HSD17B6 IQGAP2 CYP2E1 EFNA1 REREP3 RNF152 ALPK3 LRRC69 ADCYAP1R1 PLAC8
GGNBP1 SLC44A3 MYLK2 REC8 FOXP3 ARHGEF33 SNORA14B KLHL14 AREG GAP43 TOMM22 NAT14 SNORD93 ZNF426 PDGFA PLA2G10 MMP25 DSG3 GPAT3 LOC100128361 GNB5 KRT15 NLRP1 APOE GPR68
LAMC3 LMAN2 TLE4 ACER2 RRM2 C10orf95 FAM186B CFAP61 FGF18 SLC7A7 SNORA50C DPY19L2P2 C3 SCARNA5 SNORD66 IFNE MATN1 NRL LOC100129518 MIR23AHG SNORD1C SMAD7 TSEN15 GFPT2 PHGDH
CNFN MX2 KANK3 THAP10 RNF144B GSDMB SMAD3 EFCAB6 CYP4V2 CAPN3 DPF3 KLHL29 SYT7 MLLT11 MT1E SNORD63 ATP2B4 ZNF616 PSD4 SPIN4 SNORA2C LEAP2 LOC100133957 IFIT2 CCDC144BP
HOXD1 BCL11B MAML3 BTD MUSTN1 TMEM217 TRPM6 TMOD1 PCDHA10 SLC6A16 SCN1B CTH EXOC3-AS1 GPR21 SLC2A4 CELP HNRNPA3P1 KLF9 KIAA0040 PCDHA5 PCDHA13 PCDHA12 PCDHAC1 SH3GL1P2 PCDHA6
PCDHA7 PCDHA11 IFRD1 CFAP44 SLC7A11 SULT1A2 PCDHGC5 THSD4 TLCD1 CLYBL FAM157B ZNF273 ABHD8 AFG1L BRME1 LOC100126784 PCDHAC2 GDF15 GOLGA8F FCER1G POPDC2 SNORD117 ANXA9 SERPINB9P1
